DE-15-GD59_0.01uM
Homo sapiens, Harmonizome dataset NIBR DRUG-seq U2OS MoA Box Gene Expression Profiles

Dose=0.01uM (Novartis)

Set type: drug perturbation
Association: gene-drug perturbation associations by differential expression of gene following drug perturbation
Measurement: gene expression by RNA-seq

Increased expression (24):
ADAMTS19 APRT OST4 UBA52 MYL2 PPDPF RPS7 C19orf33 FAU RPS11 RPL28 TIMM8B NDUFA11 CST3 RPS19 CRYAB POLR2F CDC20 ROMO1 UQCR11 PSMD12 SF3B6 NANS CRB3

Decreased expression (9):
RACGAP1, RGMB, HNRNPAB, DNMT1, MCM3, VPS26B, FOXP4, CDK5RAP1, HLA-B
